# LJP008 HEPG2 24H-I-BET151-0.12

Organism: Homo sapiens
Source: Enrichr library LINCS L1000 Chem Pert
Set type: genes differentially expressed after treatment with a drug or compound
Resource: https://clue.io/

Up-regulated or higher (26):
SPINK2, MAPKAPK3, VCL, VIM, GOLGA8H, PALLD, LGALS1, XIST, SEPTIN10, H1-2, ICAM1, STK26, SELENOP, DUSP10, DDAH2, SQSTM1, UCHL1, CCN1, ANXA6, MAPKAPK2, SFRP1, MAFF, ADO, DUSP6, HLA-DQA1,
GULP1

Down-regulated or lower (39):
- CEACAM6 (CEA cell adhesion molecule 6)
- S100P (S100 calcium binding protein P)
- CEMIP (cell migration inducing hyaluronidase 1)
- GPX3 (glutathione peroxidase 3)
- SPP1 (secreted phosphoprotein 1)
- NIBAN1 (niban apoptosis regulator 1)
- IL17RB (interleukin 17 receptor B)
- FGFBP1 (fibroblast growth factor binding protein 1)
- RPS4Y1 (ribosomal protein S4 Y-linked 1)
- TFF3 (trefoil factor 3)
- HCAR3 (hydroxycarboxylic acid receptor 3)
- SORD (sorbitol dehydrogenase)
- ALOX5 (arachidonate 5-lipoxygenase)
- BDH1 (3-hydroxybutyrate dehydrogenase 1)
- IL1R2 (interleukin 1 receptor type 2)
- HPGD (15-hydroxyprostaglandin dehydrogenase)
- DLK1 (delta like non-canonical Notch ligand 1)
- HSPA8 (heat shock protein family A (Hsp70) member 8)
- HMGCS2 (3-hydroxy-3-methylglutaryl-CoA synthase 2)
- CA12 (carbonic anhydrase 12)
- CST3 (cystatin C)
- KIT (KIT proto-oncogene, receptor tyrosine kinase)
- SPR (sepiapterin reductase)
- KDM5D (lysine demethylase 5D)
- CTSH (cathepsin H)
- PKP1 (plakophilin 1)
- MEIS2 (Meis homeobox 2)
- TNFRSF11B (TNF receptor superfamily member 11b)
- SERPINA1 (serpin family A member 1)
- CADM1 (cell adhesion molecule 1)
- DHRS2 (dehydrogenase/reductase 2)
- TIMP3 (TIMP metallopeptidase inhibitor 3)
- SORBS3 (sorbin and SH3 domain containing 3)
- AZGP1 (alpha-2-glycoprotein 1, zinc-binding)
- SULF1 (sulfatase 1)
- KRT23 (keratin 23)
- FABP5 (fatty acid binding protein 5)
- CEACAM1 (CEA cell adhesion molecule 1)
- IGFBP2 (insulin like growth factor binding protein 2)
